Gene set: olaparib_NCI-H2347
Species: Homo sapiens
Database: Harmonizome dataset Tahoe Therapeutics Tahoe 100M Perturbation Atlas
Description: olaparib perturbation in NCI-H2347 cell line (Tahoe Therapeutics)
Set type: drug perturbation
Association: gene-drug perturbation associations by differential expression of gene following drug perturbation
Measurement: gene expression by RNA-seq

Increased expression (100):
- NDRG1 (N-myc downstream regulated 1)
- NPM1 (nucleophosmin 1)
- EEF1A1 (eukaryotic translation elongation factor 1 alpha 1)
- HSP90B1 (heat shock protein 90 beta family member 1)
- NAMPT (nicotinamide phosphoribosyltransferase)
- RPS6 (ribosomal protein S6)
- VEGFA (vascular endothelial growth factor A)
- MYH9 (myosin heavy chain 9)
- HSPA8 (heat shock protein family A (Hsp70) member 8)
- HSP90AB1 (heat shock protein 90 alpha family class B member 1)
- TPM3 (tropomyosin 3)
- ARRDC3 (arrestin domain containing 3)
- HSP90AA1 (heat shock protein 90 alpha family class A member 1)
- EEF1G (eukaryotic translation elongation factor 1 gamma)
- FNDC3B (fibronectin type III domain containing 3B)
- CTNNB1 (catenin beta 1)
- BHLHE40 (basic helix-loop-helix family member e40)
- RPS12 (ribosomal protein S12)
- CCNL1 (cyclin L1)
- SDC4 (syndecan 4)
- HNRNPA2B1 (heterogeneous nuclear ribonucleoprotein A2/B1)
- PABPC1 (poly(A) binding protein cytoplasmic 1)
- FHIT (fragile histidine triad diadenosine triphosphatase)
- MSN (moesin)
- ELL2 (elongation factor for RNA polymerase II 2)
- HIVEP2 (HIVEP zinc finger 2)
- TXNRD1 (thioredoxin reductase 1)
- RPL9 (ribosomal protein L9)
- FAM13A (family with sequence similarity 13 member A)
- HSPA9 (heat shock protein family A (Hsp70) member 9)
- YBX1 (Y-box binding protein 1)
- DHX15 (DEAH-box helicase 15)
- RPL11 (ribosomal protein L11)
- ZNF292 (zinc finger protein 292)
- ARHGAP26 (Rho GTPase activating protein 26)
- HNRNPA1 (heterogeneous nuclear ribonucleoprotein A1)
- RPL3 (ribosomal protein L3)
- TNIP1 (TNFAIP3 interacting protein 1)
- NFKBIA (NFKB inhibitor alpha)
- DNAJC5 (DnaJ heat shock protein family (Hsp40) member C5)
- RPS2 (ribosomal protein S2)
- SOD2 (superoxide dismutase 2)
- ABTB2 (ankyrin repeat and BTB domain containing 2)
- PPP1R15A (protein phosphatase 1 regulatory subunit 15A)
- UPP1 (uridine phosphorylase 1)
- NCKAP1 (NCK associated protein 1)
- PTK2 (protein tyrosine kinase 2)
- FXR1 (FMR1 autosomal homolog 1)
- PELI1 (pellino E3 ubiquitin protein ligase 1)
- MEF2A (myocyte enhancer factor 2A)
- GLS2 (glutaminase 2)
- FHIP1A (FHF complex subunit HOOK interacting protein 1A)
- SLC5A3 (solute carrier family 5 member 3)
- BIRC3 (baculoviral IAP repeat containing 3)
- UGCG (UDP-glucose ceramide glucosyltransferase)
- LYN (LYN proto-oncogene, Src family tyrosine kinase)
- RYBP (RING1 and YY1 binding protein)
- APLP2 (amyloid beta precursor like protein 2)
- HNRNPM (heterogeneous nuclear ribonucleoprotein M)
- DHX9 (DExH-box helicase 9)
- MCL1 (MCL1 apoptosis regulator, BCL2 family member)
- EIF3A (eukaryotic translation initiation factor 3 subunit A)
- EZR (ezrin)
- MATR3 (matrin 3)
- MSMO1 (methylsterol monooxygenase 1)
- PCBP2 (poly(rC) binding protein 2)
- CLINT1 (clathrin interactor 1)
- NFKB1 (nuclear factor kappa B subunit 1)
- H1-4 (H1.4 linker histone, cluster member)
- ASPH (aspartate beta-hydroxylase)
- MYL6 (myosin light chain 6)
- ZBTB10 (zinc finger and BTB domain containing 10)
- B4GALT5 (beta-1,4-galactosyltransferase 5)
- ITGAV (integrin subunit alpha V)
- BNIP3L (BCL2 interacting protein 3 like)
- ELF3 (E74 like ETS transcription factor 3)
- RPL4 (ribosomal protein L4)
- HDGF (heparin binding growth factor)
- DUSP5 (dual specificity phosphatase 5)
- KHDRBS3 (KH RNA binding domain containing, signal transduction associated 3)
- BCLAF1 (BCL2 associated transcription factor 1)
- RPS17 (ribosomal protein S17)
- RPL17-C18orf32 (RPL17-C18orf32 readthrough)
- RPL7 (ribosomal protein L7)
- SLC2A1 (solute carrier family 2 member 1)
- KIAA1217 (KIAA1217)
- NPTN (neuroplastin)
- RPL5 (ribosomal protein L5)
- MGAT5 (alpha-1,6-mannosylglycoprotein 6-beta-N-acetylglucosaminyltransferase)
- FTH1 (ferritin heavy chain 1)
- XPO1 (exportin 1)
- LAMB3 (laminin subunit beta 3)
- CD83 (CD83 molecule)
- TRA2B (transformer 2 beta homolog)
- PDIA6 (protein disulfide isomerase family A member 6)
- YBX3 (Y-box binding protein 3)
- PLOD2 (procollagen-lysine,2-oxoglutarate 5-dioxygenase 2)
- BRD2 (bromodomain containing 2)
- RNF145 (ring finger protein 145)
- TPD52 (tumor protein D52)

Decreased expression (100):
- ACTG1 (actin gamma 1)
- LIMCH1 (LIM and calponin homology domains 1)
- ITGA2 (integrin subunit alpha 2)
- POTEF (POTE ankyrin domain family member F)
- LMO7 (LIM domain 7)
- FN1 (fibronectin 1)
- TMSB10 (thymosin beta 10)
- GAPDH (glyceraldehyde-3-phosphate dehydrogenase)
- NPEPPS (aminopeptidase puromycin sensitive)
- SAMD4A (sterile alpha motif domain containing 4A)
- PTMA (prothymosin alpha)
- TM4SF1 (transmembrane 4 L six family member 1)
- FTL (ferritin light chain)
- ERBIN (erbb2 interacting protein)
- ALCAM (activated leukocyte cell adhesion molecule)
- STRN3 (striatin 3)
- LPP (LIM domain containing preferred translocation partner in lipoma)
- ITCH (itchy E3 ubiquitin protein ligase)
- SH3KBP1 (SH3 domain containing kinase binding protein 1)
- PGK1 (phosphoglycerate kinase 1)
- CD2AP (CD2 associated protein)
- PDLIM5 (PDZ and LIM domain 5)
- EFNA5 (ephrin A5)
- CCND1 (cyclin D1)
- ARF1 (ARF GTPase 1)
- EXT1 (exostosin glycosyltransferase 1)
- ARHGAP29 (Rho GTPase activating protein 29)
- IGFBP3 (insulin like growth factor binding protein 3)
- RASAL2 (RAS protein activator like 2)
- TOP1 (DNA topoisomerase I)
- SMURF2 (SMAD specific E3 ubiquitin protein ligase 2)
- MBOAT2 (membrane bound glycerophospholipid O-acyltransferase 2)
- MYO6 (myosin VI)
- SACK1A (scaffolding CK1 anchoring protein A)
- KCNQ5 (potassium voltage-gated channel subfamily Q member 5)
- ARID4B (AT-rich interaction domain 4B)
- TMSB4X (thymosin beta 4 X-linked)
- CAPN2 (calpain 2)
- LMAN1 (lectin, mannose binding 1)
- TMEM263 (transmembrane protein 263)
- ZSWIM6 (zinc finger SWIM-type containing 6)
- RALGPS2 (Ral GEF with PH domain and SH3 binding motif 2)
- SOX4 (SRY-box transcription factor 4)
- MAML2 (mastermind like transcriptional coactivator 2)
- SCD (stearoyl-CoA desaturase)
- S100A6 (S100 calcium binding protein A6)
- TSC22D2 (TSC22 domain family member 2)
- NF1 (neurofibromin 1)
- LY6E (lymphocyte antigen 6 family member E)
- HMGA1 (high mobility group AT-hook 1)
- RAB1A (RAB1A, member RAS oncogene family)
- MAP4 (microtubule associated protein 4)
- TTC3 (tetratricopeptide repeat domain 3)
- AP3B1 (adaptor related protein complex 3 subunit beta 1)
- FUT8 (fucosyltransferase 8)
- CSTB (cystatin B)
- IFI6 (interferon alpha inducible protein 6)
- HDLBP (high density lipoprotein binding protein)
- SMURF1 (SMAD specific E3 ubiquitin protein ligase 1)
- FAM107B (family with sequence similarity 107 member B)
- MCU (mitochondrial calcium uniporter)
- ENO1 (enolase 1)
- SEMA3A (semaphorin 3A)
- TPM4 (tropomyosin 4)
- SEC31A (SEC31 homolog A, COPII component)
- INPP4B (inositol polyphosphate-4-phosphatase type II B)
- IFITM1 (interferon induced transmembrane protein 1)
- F3 (coagulation factor III, tissue factor)
- HLA-A (major histocompatibility complex, class I, A)
- TANC2 (tetratricopeptide repeat, ankyrin repeat and coiled-coil containing 2)
- FBXL2 (F-box and leucine rich repeat protein 2)
- MGLL (monoglyceride lipase)
- WASF2 (WASP family member 2)
- ANXA2 (annexin A2)
- ANKRD17 (ankyrin repeat domain 17)
- NRP1 (neuropilin 1)
- GFPT1 (glutamine--fructose-6-phosphate transaminase 1)
- ZFAND3 (zinc finger AN1-type containing 3)
- ARHGAP20 (Rho GTPase activating protein 20)
- KRT7 (keratin 7)
- RHOA (ras homolog family member A)
- S100A10 (S100 calcium binding protein A10)
- KDM5B (lysine demethylase 5B)
- CRABP2 (cellular retinoic acid binding protein 2)
- GNAS (GNAS complex locus)
- COPB2 (coat protein complex I subunit beta 2)
- UBAP1 (ubiquitin associated protein 1)
- IFITM3 (interferon induced transmembrane protein 3)
- COPA (coat protein complex I subunit alpha)
- ARL6IP1 (ARL6 interacting reticulophagy regulator 1)
- JMJD1C (jumonji domain containing 1C)
- EIF1 (eukaryotic translation initiation factor 1)
- KRT19 (keratin 19)
- RRBP1 (ribosome binding protein 1)
- CASK (calcium/calmodulin dependent serine protein kinase)
- ARHGAP5 (Rho GTPase activating protein 5)
- AOPEP (aminopeptidase O (putative))
- FBXO11 (F-box protein 11)
- HOOK3 (hook microtubule tethering protein 3)
- GRB10 (growth factor receptor bound protein 10)
